RF9
Homo sapiens, Enrichr library Proteomics Drug Atlas 2023

Set type: proteins whose abundance changes after treatment with a compound
Resource: https://www.nature.com/articles/s41587-022-01539-0

Up-regulated or higher (148):
ABHD13, ABTB1, ALDOA, ANAPC11, ANKRD18B, ANO8, AOC1, APOB, ASTE1, ATXN7L2, BDNF, BORCS5, BRF2, CAPN15, CAPN6, CARD8, CCDC117, CCDC158, CDPF1, CDX2, CEP63, CEP83, CETN1, CIPC, CMC2,
CNBP, CNNM1, CNPY2, COL6A6, CXCL16, CYBRD1, DMD, DNAJC15, DNPEP, DNPH1, DOLK, DTX2, EHF, ENC1, ENOX1, ENOX2, EPM2AIP1, ESRRA, FAIM, FAM110A, FAM117B, FAM174A, FAM193A, FAM76B, FAT2,
FBXW4, FGFR1, GGACT, GGPS1, GIGYF1, GLRX2, GOSR1, GPR161, HERPUD1, HFM1, HIF1A, HOXB4, HS6ST2, IL17RB, IQCE, KATNBL1, KBTBD8, KCTD12, KCTD6, KDELR3, KIAA1143, KLF10, LRRC49, MEX3C, MLF1,
MTF1, MTSS2, MYPOP, MYZAP, N4BP2L2, NABP1, NCOA1, NDOR1, NECTIN3, NIN, NOS3, NR1D2, NR4A2, NRIP1, ODF2L, OSGIN2, PAH, PALB2, PITPNM2, PLEKHG5, PPP2R5C, PRR3, PSMD4, PTPRS, PUM1,
PXMP4, RFNG, RNF115, RNF170, RNF26, S100A10, SATB2, SEPTIN4, SFI1, SH3BGRL2, SLC25A37, SLC38A12, SLC39A3, SLX4, ST3GAL1, STARD4, SUMO3, TENT5A, TET2, TIMM10B, TJP1, TMC7, TMEM38B, TMEM39B, TRAM2,
TSPOAP1, TTC8, TUBB4A, USB1, USP22, ZBED6, ZG16B, ZNF101, ZNF205, ZNF276, ZNF337, ZNF395, ZNF410, ZNF484, ZNF485, ZNF564, ZNF566, ZNF611, ZNF761, ZRANB1, ZSCAN25, ZSCAN5A, ZXDB

Down-regulated or lower (146):
VAPA, MPDZ, UBE2L6, FCHO1, NR1H2, CCNDBP1, CTHRC1, PPP1R2, KMT2B, FHIT, FCHSD2, SYN2, NFYB, TESK1, COX5A, GSTM4, NDUFV2, MED8, BLOC1S4, ZBTB2, RNF181, POLR2M, AP4S1, ZNF513, PUSL1,
SUCO, IRGQ, ABHD15, B4GALT4, TPM4, TIPIN, ARSB, SNX15, CYB5A, VEZT, SLC49A4, AZGP1, ABCA12, NFIB, F8, NME6, FGA, NGFR, GABPB1, MED10, GSTZ1, RBL2, CAPZB, CNTRL, DOHH,
SGSM3, NFKBIE, YAP1, CEPT1, SPPL2A, LIPT1, FAM124A, ELOVL1, OTX1, DNM1L, S100A6, S100PBP, ANKRD13C, UNKL, AKAP6, WWOX, HGH1, SAT2, EVL, CSTF2, TMEM200A, CIAO2B, PEX19, SELENOF, FAM219A,
TSPAN33, ADIRF, CDKN1B, STC2, PLA2G4B, ARL16, VWA5B2, ATF3, KSR2, LIMCH1, PAQR7, DMTN, CHAC1, TNNC2, ZCRB1, DUS4L, RHOA, ABCB4, PVR, MCFD2, TMTC4, TPM3, NRBF2, SIRT3, ZBTB45,
MED22, SEC61B, ACTBL2, ZNF428, MYL6, DMTF1, COQ2, ZFP62, TMEM179B, TMEM208, DENND5A, MYL3, RNF135, PAFAH1B3, GK5, ARPP19, FAAH2, CLASP1, TMEM101, PRDM4, MIEN1, RPE, RERE, ZNF160, MOSPD3,
PRODH, SPCS1, BRK1, FOSL2, ZFP90, MSH5, PPCDC, IFI30, ANKRD10, TMEM106C, PET100, NENF, RAD52, PIGL, CPEB2, PIP, RNF7, ALDH1L2, EIF4EBP1, ROBO3, ABCA7
